Gene list: CRCGN016_MCF10A.TP53.M_24H:P11
Species: Homo sapiens
Database: Harmonizome dataset Carcinogenome Chemical Perturbation Carcinogenicity Signatures
Description: leucomalachite green 32.95 um perturbation at 24 h in MCF10A.TP53.M (Carcinogenome)
Set type: small molecule perturbation
Association: gene-small molecule perturbation associations by differential expression of gene following small molecule perturbation
Measurement: gene expression by L1000 assay

Increased expression (127):
- PCK2 (phosphoenolpyruvate carboxykinase 2, mitochondrial)
- MTHFD2 (methylenetetrahydrofolate dehydrogenase (NADP+ dependent) 2, methenyltetrahydrofolate cyclohydrolase)
- XPOT (exportin for tRNA)
- MAPKAPK5 (MAPK activated protein kinase 5)
- ASNS (asparagine synthetase (glutamine-hydrolyzing))
- SSBP2 (single stranded DNA binding protein 2)
- ALAS1 (5'-aminolevulinate synthase 1)
- AARS1 (alanyl-tRNA synthetase 1)
- PHGDH (phosphoglycerate dehydrogenase)
- CHAC1 (ChaC glutathione specific gamma-glutamylcyclotransferase 1)
- GLRX (glutaredoxin)
- CXCL2 (C-X-C motif chemokine ligand 2)
- SLC1A4 (solute carrier family 1 member 4)
- AMDHD2 (amidohydrolase domain containing 2)
- KDM5D (lysine demethylase 5D)
- TXNRD1 (thioredoxin reductase 1)
- CETN3 (centrin 3)
- GARS1 (glycyl-tRNA synthetase 1)
- USP9Y (ubiquitin specific peptidase 9 Y-linked)
- ACAA1 (acetyl-CoA acyltransferase 1)
- CTSL (cathepsin L)
- PSAT1 (phosphoserine aminotransferase 1)
- SLC7A11 (solute carrier family 7 member 11)
- EIF1AY (eukaryotic translation initiation factor 1A Y-linked)
- SHMT2 (serine hydroxymethyltransferase 2)
- EDEM1 (ER degradation enhancing alpha-mannosidase like protein 1)
- TERF2IP (TERF2 interacting protein)
- ZCCHC8 (zinc finger CCHC-type containing 8)
- MARS1 (methionyl-tRNA synthetase 1)
- DDX3Y (DEAD-box helicase 3 Y-linked)
- ODR4 (odr-4 GPCR localization factor homolog)
- LMO4 (LIM domain only 4)
- CXCL3 (C-X-C motif chemokine ligand 3)
- UFM1 (ubiquitin fold modifier 1)
- FYN (FYN proto-oncogene, Src family tyrosine kinase)
- TRIB3 (tribbles pseudokinase 3)
- HMOX1 (heme oxygenase 1)
- SLC3A2 (solute carrier family 3 member 2)
- LOC128125814 (uncharacterized LOC128125814)
- CARS1 (cysteinyl-tRNA synthetase 1)
- HERPUD1 (homocysteine inducible ER protein with ubiquitin like domain 1)
- SEC63 (SEC63 protein translocation regulator)
- STK10 (serine/threonine kinase 10)
- CXCL1 (C-X-C motif chemokine ligand 1)
- CAPRIN2 (caprin family member 2)
- HMGA2 (high mobility group AT-hook 2)
- LPGAT1 (lysophosphatidylglycerol acyltransferase 1)
- ACTR6 (actin related protein 6)
- ATP11B (ATPase phospholipid transporting 11B (putative))
- SQSTM1 (sequestosome 1)
- IL24 (interleukin 24)
- GOLGA3 (golgin A3)
- CEP290 (centrosomal protein 290)
- IL1A (interleukin 1 alpha)
- DECR1 (2,4-dienoyl-CoA reductase 1)
- IBTK (inhibitor of Bruton tyrosine kinase)
- ATF4 (activating transcription factor 4)
- SLC33A1 (solute carrier family 33 member 1)
- EFEMP2 (EGF-like fibulin extracellular matrix protein 2)
- SKIC3 (SKI3 subunit of superkiller complex)
- TMEM50A (transmembrane protein 50A)
- DNAJB2 (DnaJ heat shock protein family (Hsp40) member B2)
- PROS1 (protein S)
- IFRD1 (interferon related developmental regulator 1)
- ACSS3 (acyl-CoA synthetase short chain family member 3)
- PRELID3B (PRELI domain containing 3B)
- SQOR (sulfide quinone oxidoreductase)
- EMC2 (ER membrane protein complex subunit 2)
- FAM169A (family with sequence similarity 169 member A)
- LOC122526780 (uncharacterized LOC122526780)
- NARS1 (asparaginyl-tRNA synthetase 1)
- ARID3A (AT-rich interaction domain 3A)
- VSIG2 (V-set and immunoglobulin domain containing 2)
- TIPARP (TCDD inducible poly(ADP-ribose) polymerase)
- DENR (density regulated re-initiation and release factor)
- SARS1 (seryl-tRNA synthetase 1)
- SECISBP2 (SECIS binding protein 2)
- SERPINE1 (serpin family E member 1)
- CHIC2 (cysteine rich hydrophobic domain 2)
- FBLN2 (fibulin 2)
- CYP24A1 (cytochrome P450 family 24 subfamily A member 1)
- FHL2 (four and a half LIM domains 2)
- WARS1 (tryptophanyl-tRNA synthetase 1)
- TGIF1 (TGFB induced factor homeobox 1)
- ECT2 (epithelial cell transforming 2)
- IL1B (interleukin 1 beta)
- ZNF23 (zinc finger protein 23)
- LGMN (legumain)
- SOCS2 (suppressor of cytokine signaling 2)
- SPRY2 (sprouty RTK signaling antagonist 2)
- TXLNA (taxilin alpha)
- GFPT1 (glutamine--fructose-6-phosphate transaminase 1)
- DNAJB14 (DnaJ heat shock protein family (Hsp40) member B14)
- TMEM267 (transmembrane protein 267)
- SLC13A3 (solute carrier family 13 member 3)
- YARS1 (tyrosyl-tRNA synthetase 1)
- NT5M (5',3'-nucleotidase, mitochondrial)
- SLC2A10 (solute carrier family 2 member 10)
- IL3RA (interleukin 3 receptor subunit alpha)
- DNAJB9 (DnaJ heat shock protein family (Hsp40) member B9)
- MCUR1 (mitochondrial calcium uniporter regulator 1)
- PPM1A (protein phosphatase, Mg2+/Mn2+ dependent 1A)
- CCPG1 (cell cycle progression 1)
- NLGN4Y (neuroligin 4 Y-linked)
- DNAJC24 (DnaJ heat shock protein family (Hsp40) member C24)
- ARHGEF2 (Rho/Rac guanine nucleotide exchange factor 2)
- UFL1 (UFM1 specific ligase 1)
- FGF17 (fibroblast growth factor 17)
- CCP110 (centriolar coiled-coil protein 110)
- BACE2 (beta-secretase 2)
- IARS1 (isoleucyl-tRNA synthetase 1)
- HPD (4-hydroxyphenylpyruvate dioxygenase)
- COL16A1 (collagen type XVI alpha 1 chain)
- PCDH9 (protocadherin 9)
- PDE3B (phosphodiesterase 3B)
- LOC124900388 (uncharacterized LOC124900388)
- ATF3 (activating transcription factor 3)
- GPN3 (GPN-loop GTPase 3)
- TRIM5 (tripartite motif containing 5)
- LOC102724560 (cystathionine beta-synthase like)
- RPS6KA2 (ribosomal protein S6 kinase A2)
- EGR1 (early growth response 1)
- GPALPP1 (GPALPP motifs containing 1)
- NIT1 (nitrilase 1)
- ISCU (iron-sulfur cluster assembly enzyme)
- UTY (ubiquitously transcribed tetratricopeptide repeat containing, Y-linked)
- RXYLT1 (ribitol xylosyltransferase 1)

Decreased expression (121):
- TCTA (T cell leukemia translocation altered)
- HSD17B11 (hydroxysteroid 17-beta dehydrogenase 11)
- COG7 (component of oligomeric golgi complex 7)
- HSPB1 (heat shock protein family B (small) member 1)
- HMGCR (3-hydroxy-3-methylglutaryl-CoA reductase)
- ITFG1 (integrin alpha FG-GAP repeat containing 1)
- CD320 (CD320 molecule)
- MSMO1 (methylsterol monooxygenase 1)
- NSDHL (NAD(P) dependent 3-beta-hydroxysteroid dehydrogenase NSDHL)
- TRAP1 (TNF receptor associated protein 1)
- SH3D19 (SH3 domain containing 19)
- PRR15L (proline rich 15 like)
- ANXA2 (annexin A2)
- UQCR10 (ubiquinol-cytochrome c reductase, complex III subunit X)
- INSIG1 (insulin induced gene 1)
- VDAC1 (voltage dependent anion channel 1)
- CENPX (centromere protein X)
- SMC1A (structural maintenance of chromosomes 1A)
- BZW2 (basic leucine zipper and W2 domains 2)
- MRPS2 (mitochondrial ribosomal protein S2)
- EXOSC4 (exosome component 4)
- UBFD1 (ubiquitin family domain containing 1)
- TKT (transketolase)
- ATRIP (ATR interacting protein)
- BIRC5 (baculoviral IAP repeat containing 5)
- S100A4 (S100 calcium binding protein A4)
- CENPM (centromere protein M)
- TARBP1 (tRNA guanosine 2 -O-methyltransferase TARBP1)
- PSRC1 (proline and serine rich coiled-coil 1)
- NLRP2B (NLR family pyrin domain containing 2B)
- TSPAN6 (tetraspanin 6)
- DNAJB1 (DnaJ heat shock protein family (Hsp40) member B1)
- SNRNP25 (small nuclear ribonucleoprotein U11/U12 subunit 25)
- TCEA2 (transcription elongation factor A2)
- DDTL (D-dopachrome tautomerase like)
- SLC2A6 (solute carrier family 2 member 6)
- CREB3L4 (cAMP responsive element binding protein 3 like 4)
- PUDP (pseudouridine 5'-phosphatase)
- UBA1 (ubiquitin like modifier activating enzyme 1)
- MRPL12 (mitochondrial ribosomal protein L12)
- SHROOM2 (shroom family member 2)
- CD58 (CD58 molecule)
- PAGR1 (PAXIP1 associated glutamate rich protein 1)
- ELOVL6 (ELOVL fatty acid elongase 6)
- KDM5C (lysine demethylase 5C)
- MS4A6A (membrane spanning 4-domains A6A)
- RNF40 (ring finger protein 40)
- CAV1 (caveolin 1)
- ARFIP2 (ARF interacting protein 2)
- LAS1L (LAS1 like ribosome biogenesis factor)
- DHCR24 (24-dehydrocholesterol reductase)
- NUBP2 (NUBP iron-sulfur cluster assembly factor 2, cytosolic)
- SREBF2 (sterol regulatory element binding transcription factor 2)
- TIMM8B (translocase of inner mitochondrial membrane 8 homolog B)
- UFD1 (ubiquitin recognition factor in ER associated degradation 1)
- COA3 (cytochrome c oxidase assembly factor 3)
- HMGCS1 (3-hydroxy-3-methylglutaryl-CoA synthase 1)
- BID (BH3 interacting domain death agonist)
- MAPKAPK3 (MAPK activated protein kinase 3)
- CCNB2 (cyclin B2)
- MVP (major vault protein)
- NFIL3 (nuclear factor, interleukin 3 regulated)
- C1QBP (complement C1q binding protein)
- GPS1 (G protein pathway suppressor 1)
- DCTN5 (dynactin subunit 5)
- ADNP (activity dependent neuroprotector homeobox)
- ACTN4 (actinin alpha 4)
- SPPL2A (signal peptide peptidase like 2A)
- TTLL12 (tubulin tyrosine ligase like 12)
- NPLOC4 (NPL4 homolog, ubiquitin recognition factor)
- PLK1 (polo like kinase 1)
- HGS (hepatocyte growth factor-regulated tyrosine kinase substrate)
- PFN1 (profilin 1)
- SLC25A1 (solute carrier family 25 member 1)
- ATP13A1 (ATPase 13A1)
- HSBP1 (heat shock factor binding protein 1)
- FBXO34 (F-box protein 34)
- H2BC5 (H2B clustered histone 5)
- NME1 (NME/NM23 nucleoside diphosphate kinase 1)
- PRMT1 (protein arginine methyltransferase 1)
- IDI1 (isopentenyl-diphosphate delta isomerase 1)
- BCL7C (BAF chromatin remodeling complex subunit BCL7C)
- UPF1 (UPF1 RNA helicase and ATPase)
- SKAP2 (src kinase associated phosphoprotein 2)
- ACLY (ATP citrate lyase)
- CYP51A1 (cytochrome P450 family 51 subfamily A member 1)
- ARHGAP17 (Rho GTPase activating protein 17)
- MPDU1 (mannose-P-dolichol utilization defect 1)
- TOMM22 (translocase of outer mitochondrial membrane 22)
- PSMB6 (proteasome 20S subunit beta 6)
- ALDOC (aldolase, fructose-bisphosphate C)
- OXSR1 (oxidative stress responsive kinase 1)
- HCFC1R1 (host cell factor C1 regulator 1)
- H2AC19 (H2A clustered histone 19)
- ABCF3 (ATP binding cassette subfamily F member 3)
- DNAAF5 (dynein axonemal assembly factor 5)
- ACACA (acetyl-CoA carboxylase alpha)
- DPM3 (dolichyl-phosphate mannosyltransferase subunit 3, regulatory)
- GEMIN6 (gem nuclear organelle associated protein 6)
- PCNT (pericentrin)
- SF3A1 (splicing factor 3a subunit 1)
- SAMM50 (SAMM50 sorting and assembly machinery component)
- XKR8 (XK related 8)
- TLR3 (toll like receptor 3)
- LPCAT1 (lysophosphatidylcholine acyltransferase 1)
- ATP6V0B (ATPase H+ transporting V0 subunit b)
- NCKIPSD (NCK interacting protein with SH3 domain)
- SRRM1 (serine and arginine repetitive matrix 1)
- TIMM13 (translocase of inner mitochondrial membrane 13)
- HSD17B7 (hydroxysteroid 17-beta dehydrogenase 7)
- HMGXB3 (HMG-box containing 3)
- HOXA5 (homeobox A5)
- PAFAH1B3 (platelet activating factor acetylhydrolase 1b catalytic subunit 3)
- GDE1 (glycerophosphodiester phosphodiesterase 1)
- MEN1 (menin 1)
- POLR2F (RNA polymerase II, I and III subunit F)
- CCNB1 (cyclin B1)
- SCARB1 (scavenger receptor class B member 1)
- ADI1 (acireductone dioxygenase 1)
- HELZ (helicase with zinc finger)
- RBM10 (RNA binding motif protein 10)
